Organism: Homo sapiens
Source: CM4AI KOLF21J CRISPRi Gene Perturbation Atlas, Harmonizome

Up-regulated genes (234):
ABCA13, ACE2, ACSBG2, ADRB3, AIPL1, ALOX15, AMBRA1, AMN1, AMPD1, ANGPTL5, ARHGAP1, ARHGAP12, ARHGEF33, ARMH2, ARR3, BCAS4, BOK, BTNL8, C16orf82, C17orf113, C1QTNF8, C8orf90, CACNG3, CARNS1, CATSPERZ,
CCDC187, CCDC68, CD300LF, CDCP2, CEP250, CETP, CFB, CHM, CHRM4, CIMAP2, CLGN, CMPK2, COG4, COXFA4L3, CPED1, CPLX1, CSAG3, CTNND2, CTRB1, CYP4A22, DGKD, DGKK, DHH, DLGAP4, DLX4,
EDN2, ELOVL3, ENPP6, EPCIP, EPHB3, ERAP2, ERICH6B, ERLN, ESRP1, EVPL, EXOC6B, FAIM2, FAM13C, FCGR2B, FERMT2, FMO5, FOXQ1, FPR3, G6PC3, GAL3ST2, GARIN1A, GATA1, GATAD2A, GC, GCSAML,
GHITM, GIP, GPBP1, GPR150, GPR61, GYPC, H3C14, HCRTR1, HNF4A, HOMER1, HOXD3, HPR, IFITM5, IL2RA, IL33, IL40, IRX4, ITGB3, ITGB7, ITIH4, KCNH3, KIAA2012, KISS1, KL, LAIR2,
LHPP, LHX2, LILRA4, LPO, LRRC25, LRRC3C, LTB, LY86, LY96, MAGEB1, MANSC4, MAP1LC3C, MFN1, MKRN3, MOG, MPIG6B, MT1A, MT3, MTMR2, MUC5B, MYH13, MYLK2, MYO7B, NANOS2, NARF,
NDUFA12, NHERF4, NKPD1, NLRP1, NPHS2, NPIPB9, NTRK2, NWD1, NXPH4, NYX, OOSP1, OR52A5, OR52H1, OR6J1, OTOP1, PACS2, PATE2, PAX7, PCDHGA4, PCDHGB5, PCP2, PDCD1, PENK, PERM1, PHC3,
PHF11, PIK3CG, PKIG, PLEKHF2, POLR1F, POTEF, POU2F2, PPEF1, PPP3R2, PRB2, PRDM1, PRPH, PRR15L, PSD2, PTGDR, PTGS2, PTPRJ, RDH8, RGS6, RHAG, RIT2, RNF217, RSPH4A, RUMY4, SAA2,
SAMD11, SARM1, SEC63, SELPLG, SERPINB2, SERPINB3, SIGLEC15, SIX6, SKOR2, SLC12A3, SLC25A45, SLC38A3, SLC45A2, SLC46A3, SLC52A1, SLCO2B1, SLCO4C1, SMAD4, SMARCA2, SMG7, SMN1, SOCS7, SOX5, SPDYE6, SPG7,
SPINK4, SSX3, STAP2, STK36, STPG3, STX11, SYK, TACR1, TAS1R3, TBX20, TEX35, TGM3, THEMIS, TMEM176B, TMEM209, TMPRSS6, TNS3, TPD52L1, TREML1, TRIM15, TRIM50, TUSC3, UBAP2, UCP1, UMODL1,
USF2, VIT, WNT8B, ZFP37, ZNF366, ZNF441, ZNF620, ZNF703, ZNF804B

Silenced gene: THAP6
